Organism: Homo sapiens
Source: Harmonizome dataset LINCS L1000 CMAP Signatures of Differentially Expressed Genes for Small Molecules
Set type: small molecule perturbation
Association: gene-small molecule associations by differential expression of gene following small molecule perturbation
Measurement: gene expression by L1000 assay

Increased expression (97):
- 1060P11.3
- ABHD4 (abhydrolase domain containing 4, N-acyl phospholipase B)
- ADM (adrenomedullin)
- AKR1B10 (aldo-keto reductase family 1 member B10)
- ASNS (asparagine synthetase (glutamine-hydrolyzing))
- ATF3 (activating transcription factor 3)
- ATM (ATM serine/threonine kinase)
- BCL6 (BCL6 transcription repressor)
- BTG1 (BTG anti-proliferation factor 1)
- CCL18 (C-C motif chemokine ligand 18)
- CD24 (CD24 molecule)
- CD55 (CD55 molecule (Cromer blood group))
- CD9 (CD9 molecule)
- CDH1 (cadherin 1)
- CHIC2 (cysteine rich hydrophobic domain 2)
- CLDN3 (claudin 3)
- CLEC7A (C-type lectin domain containing 7A)
- CSRP2 (cysteine and glycine rich protein 2)
- CXCL8 (C-X-C motif chemokine ligand 8)
- DDIT3 (DNA damage inducible transcript 3)
- DDIT4 (DNA damage inducible transcript 4)
- DNAJB1 (DnaJ heat shock protein family (Hsp40) member B1)
- DNAJB2 (DnaJ heat shock protein family (Hsp40) member B2)
- DNAJB4 (DnaJ heat shock protein family (Hsp40) member B4)
- DST (dystonin)
- DUSP1 (dual specificity phosphatase 1)
- ETS2 (ETS proto-oncogene 2, transcription factor)
- F2RL1 (F2R like trypsin receptor 1)
- FHL2 (four and a half LIM domains 2)
- FOSL1 (FOS like 1, AP-1 transcription factor subunit)
- FOSL2 (FOS like 2, AP-1 transcription factor subunit)
- FZD7 (frizzled class receptor 7)
- G6PD (glucose-6-phosphate dehydrogenase)
- GADD45B (growth arrest and DNA damage inducible beta)
- GCLM (glutamate-cysteine ligase modifier subunit)
- GEM (GTP binding protein overexpressed in skeletal muscle)
- GULP1 (GULP PTB domain containing engulfment adaptor 1)
- HBEGF (heparin binding EGF like growth factor)
- HCAR3 (hydroxycarboxylic acid receptor 3)
- HMOX1 (heme oxygenase 1)
- HSPA1A (heat shock protein family A (Hsp70) member 1A)
- HSPA6 (heat shock protein family A (Hsp70) member 6)
- HSPB1 (heat shock protein family B (small) member 1)
- HSPB8 (heat shock protein family B (small) member 8)
- HSPH1 (heat shock protein family H (Hsp110) member 1)
- ICAM1 (intercellular adhesion molecule 1)
- IFRD1 (interferon related developmental regulator 1)
- IRS2 (insulin receptor substrate 2)
- JUN (Jun proto-oncogene, AP-1 transcription factor subunit)
- KLF6 (KLF transcription factor 6)
- KRT14 (keratin 14)
- KRT18 (keratin 18)
- KRT6A (keratin 6A)
- KRT6B (keratin 6B)
- KRT7 (keratin 7)
- LPAR1 (lysophosphatidic acid receptor 1)
- LY96 (lymphocyte antigen 96)
- MAFF (MAF bZIP transcription factor F)
- MAP1LC3B (microtubule associated protein 1 light chain 3 beta)
- MBNL2 (muscleblind like splicing regulator 2)
- ME1 (malic enzyme 1)
- MT1M (metallothionein 1M)
- NMRK1 (nicotinamide riboside kinase 1)
- NPC1 (NPC intracellular cholesterol transporter 1)
- NTRK2 (neurotrophic receptor tyrosine kinase 2)
- P3H2 (prolyl 3-hydroxylase 2)
- P4HA2 (prolyl 4-hydroxylase subunit alpha 2)
- PALLD (palladin, cytoskeletal associated protein)
- PAN2 (poly(A) specific ribonuclease subunit PAN2)
- PDGFRA (platelet derived growth factor receptor alpha)
- PLPP3 (phospholipid phosphatase 3)
- PPP1R15A (protein phosphatase 1 regulatory subunit 15A)
- PTHLH (parathyroid hormone like hormone)
- PTPRK (protein tyrosine phosphatase receptor type K)
- PTX3 (pentraxin 3)
- RCAN1 (regulator of calcineurin 1)
- RGCC (regulator of cell cycle)
- RIPK2 (receptor interacting serine/threonine kinase 2)
- RND3 (Rho family GTPase 3)
- RNMT (RNA guanine-7 methyltransferase)
- S100A9 (S100 calcium binding protein A9)
- SERPINE1 (serpin family E member 1)
- SERTAD2 (SERTA domain containing 2)
- SFN (stratifin)
- SLC2A6 (solute carrier family 2 member 6)
- SLC3A2 (solute carrier family 3 member 2)
- SLC7A11 (solute carrier family 7 member 11)
- SNAI2 (snail family transcriptional repressor 2)
- SPINT2 (serine peptidase inhibitor, Kunitz type 2)
- SRGN (serglycin)
- SYT1 (synaptotagmin 1)
- TACSTD2 (tumor associated calcium signal transducer 2)
- TMEM45A (transmembrane protein 45A)
- TNFRSF12A (TNF receptor superfamily member 12A)
- TRIB1 (tribbles pseudokinase 1)
- TXNRD1 (thioredoxin reductase 1)
- ZFP36 (ZFP36 zinc finger CCCH-type)

Decreased expression (61):
CDKN2C, UBE2C, DHCR24, GNG11, TOP2A, FBXO9, GUCY1B1, PTGER3, LGR5, CDK1, KIF20A, SELENOP, IFITM3, FKBP1B, SEMA4C, IL17RB, AURKA, PLK1, CCNF, C14orf132, IFITM1, THY1, ERBB2, PCGF2, CYFIP2,
IFRD2, DMD, COL1A2, TF, KPNA2, KIF2C, ST6GAL1, HES1, ADH1B, PGAM1, IFI44L, PDHB, GDPD5, ENPP2, H4C3, SRSF6, CDKN2A, HOXB2, CEBPA, BST2, FAM162A, CAMK2N1, LAMC1, MGLL, MLEC,
GSTM3, IFI44, ELP1, MARCKSL1, PIP4K2B, COL3A1, PON2, SRSF1, GPER1, ADCY1, ACSF2

Set: BRD-K77547920_-666_HEPG2_6.0_h_10.0_um
